Gene list: K562 IVOSIDENIB 100NM 24H
Species: Homo sapiens
Database: Enrichr library Sciplex Drug Perturbation Signatures 2025
Set type: genes differentially expressed after treatment with a drug or compound
Resource: https://jaspar.elixir.no/

Up-regulated or higher (500):
AARS1, ABCC1, ABCC4, ABHD5, ABO, ACOD1, ACSM3, ACSS2, ACTR2, ACTR3, ADD2, ADIPOR2, ADISSP, AGAP1, AGPAT3, AHI1, AK1, AKAP12, ANAPC16, ANK1, ANKS1A, ANP32B, ANXA7, API5, ARHGAP15,
ARHGAP17, ARHGEF2, ARID1A, ARID3A, ARIH1, ARL15, ARPP19, ASAH1, ASH1L, ATG5, ATG9A, ATL3, ATM, ATP13A2, ATP5MC3, ATP6V1E2, ATP7A, ATP8B2, ATRN, ATXN2, ATXN2L, AURKAIP1, B4GALT5, BAZ1B, BCAT1,
BCL2L2, BICD1, BIRC6, BRD4, BRI3BP, BTAF1, BZW2, CAB39, CALR, CAMKMT, CAPZA1, CARS2, CASS4, CAVIN2, CCDC138, CCNY, CCT3, CD53, CD55, CDC16, CDH12, CDK19, CDK5RAP2, CENPE, CENPF,
CEP85L, CFDP1, CHEK2, CHST11, CIP2A, CIZ1, CLEC16A, CLIP1, CLNS1A, CMC4, CMIP, CNKSR3, COG5, COMT, COP1, COX6A1, CPED1, CPNE7, CPPED1, CR1L, CREB1, CREM, CRLF3, CSMD1, CTCF,
CUX1, DARS1, DDIT4, DDX6, DEK, DHCR7, DHRS3, DIDO1, DLK1, DMD, DMWD, DNAJC11, DNAJC6, DOCK8, DTWD1, DYM, DYNC1H1, EARS2, EEA1, EEF2, EHBP1, EHMT2, EIF2S3, EIF4G1, ELAPOR2,
ELOVL5, ELP4, ENOX2, ENPP3, ERCC1, ERP29, ESD, ESRRB, ESYT1, EXOC6, EXTL2, EYA3, FAM133B, FAM13A, FAM178B, FAM193B, FAM222B, FANCA, FANCL, FASN, FBXL13, FBXL4, FCHSD2, FGF13, FHIT,
FKBP15, FLNB, FNBP1, FOXP1, FOXRED1, FTH1, GABRG3, GAPDH, GATA1, GATAD1, GATAD2A, GCN1, GLG1, GLO1, GLS2, GNAQ, GOLGA1, GOLGA3, GOLGA4, GPAT3, GTF2H3, GULP1, GYS1, H4C8, HAUS5,
HAUS8, HBE1, HBG1, HECTD1, HERC4, HIPK2, HMBOX1, HMGB1, HMGCS1, HNRNPA1, HNRNPR, HPS5, HSD17B4, HSDL2, HSP90AB1, HSP90B1, HYCC2, IARS1, IFT172, IKZF1, IMMP2L, INPP4A, INSIG1, INTS6L, IPO5,
IQGAP2, ITCH, ITGA5, ITPR1, JAK2, JMJD1C, KARS1, KAZN, KEL, KIAA0319L, KIAA1958, KIDINS220, KIF18A, KIF2A, KLHL22, KLHL23, LAPTM4B, LARP1, LARP1B, LDAH, LDLRAD3, LIMS1, LMNA, LRBA, LRCH3,
LRRC58, LSM2, LSM7, LTBP1, MACF1, MAGI3, MAST2, MAU2, MCF2L2, MCM3AP, MCM6, MDH2, MEGF9, MFSD12, MIS18BP1, MITF, MLXIP, MORC2, MPHOSPH9, MPZL1, MRPL30, MRPL35, MRPS34, MRPS35, MSH2,
MUSK, MYDGF, MYH10, MYO16, NBAS, NCEH1, NCK2, NDUFA10, NDUFB5, NEDD4, NFATC3, NFIA, NFX1, NGLY1, NHP2, NHSL3, NIBAN1, NIBAN2, NOC2L, NOL8, NOSTRIN, NR3C1, NSRP1, NUCB1, NUCB2,
NUCKS1, NUDT3, NUFIP2, NUP205, NUP214, NUP62, OSBPL8, OSTC, OXSR1, P2RX1, P4HA1, PACS1, PACSIN2, PAFAH1B1, PARD3, PATL1, PCDHB11, PDE7A, PDIA6, PEX14, PFKP, PHKB, PI4KB, PIBF1, PIEZO1,
PIP5K1A, PLA2G12A, PLEKHA5, PLIN3, PMPCA, PNPT1, POLK, POLR3A, PPFIA1, PPIG, PPM1H, PPP1R10, PPP1R12B, PPP1R9B, PRC1, PRKRIP1, PRPSAP1, PTGES2, PTK2B, PTP4A2, PTPRB, PUM1, PWP1, PWWP2A, PXDN,
QPRT, R3HDM2, RAB1B, RAB31, RAB8B, RAI14, RANBP2, RBBP7, RBMX, RDH11, REPS1, RFC3, RHAG, RHOC, RNASE3, RNF115, RNF121, RNF130, RNF24, RNMT, ROCK1, RORA, RPL11, RPL28, RPLP0,
RPN1, RPS18, RPS2, RPS25, RPS27A, RPS9, RSF1, RSL1D1, RTN3, SACS, SAE1, SAPCD2, SARS2, SCD, SEC31A, SEC61B, SEM1, SERF2, SERP1, SF1, SFT2D2, SH2B3, SH3BP5, SIL1, SIMC1,
SIRT5, SLC10A7, SLC23A1, SLC25A37, SLC2A3, SLC30A9, SLC33A1, SLC38A1, SLC38A5, SLC39A11, SLCO2B1, SMARCC1, SMARCC2, SMIM44, SMYD3, SNX14, SNX9, SORT1, SOS1, SPATS2L, SQLE, SRBD1, SRP72, SRRM2, ST3GAL2,
ST8SIA6, STAM, STAU2, STEAP1B, STIM1, STK24, STK40, STON2, SUGP2, SYCP2, SYNCRIP, SZRD1, TAGLN2, TANGO2, TAOK3, TARS1, TBC1D22A, TBC1D5, TCF7L2, TENT4A, TET2, TFDP2, TFPI, TGFB1, THADA,
THOC2, THSD4, TIMP1, TLK1, TLN1, TM9SF3, TMBIM6, TMED3, TMEM131, TMEM156, TMEM164, TMEM267, TMEM87A, TMOD3, TMSB10, TMX3, TNRC6B, TOP1, TOP2A, TP53BP1, TPD52L2, TPI1, TPR, TRAK1, TRIM27,
TRIM56, TSLIG1, TTBK2, TTC17, TXNDC16, TXNRD1, UBAC1, UBE2E1, UBE3A, UBR2, UHMK1, UNC5B, UQCRH, URI1, URM1, USP34, USP48, USP9X, UVRAG, VDAC2, VPS13B, VPS50, WAC, WARS1, WASL,
WDHD1, WDR43, WDR70, XKR3, XRCC6, XXYLT1, XYLB, ZBTB20, ZC3H13, ZC3H7B, ZCCHC7, ZEB2, ZFC3H1, ZFPM2, ZMYM4, ZNF124, ZNF217, ZNF292, ZNF346, ZNF367, ZNF586, ZNF652, ZNF84, ZRANB3, ZYX

Down-regulated or lower (500):
TMEM181, DLGAP3, NT5C2, USP15, LMNB1, SYNJ1, NDC1, TRIM33, MTPN, PIAS1, SF3A3, UBE2I, APPBP2, GTF2H1, VPS13D, CPEB4, H2BC8, WDR44, LARP4B, CDC73, ASF1B, PIK3CB, IMMP1L, TCOF1, ARID1B,
POLR1B, TIMM23, TRIM37, HIF1A, POLA1, ILRUN, ATP5F1C, ATAD5, DMXL2, NAP1L4, CTBP2, PMEPA1, GRB2, ATP6V0A1, CEP83, NCOR2, PSMD14, JADE1, UBXN2A, GMDS, MAPKAP1, SEC11A, INTS6, RABEPK, TFCP2,
RPL39, FASTKD1, CMSS1, RTN4, UBE2R2, TMEM135, QPCTL, KCNK5, MINDY3, CDK6, POLR1A, TUBB6, FANCC, HSPA9, VIM, FOXK2, NUP54, KLHDC10, AHNAK, GALNTL6, SCAI, YWHAE, CLCN7, DIAPH3, CDC42BPA,
FAF1, RPS27, EEFSEC, HUWE1, DNAJC7, SEC24B, KRT18, TBL1XR1, PPA1, ETV6, BRIP1, BICRAL, HBS1L, FUT8, SLC25A12, FLNA, SCFD1, CHLSN, FANCI, NSD1, FER, CDC123, DUSP16, GPHRA, NSMCE2,
GARRE1, VKORC1L1, MED13, FOXJ3, DSCAM, BBX, CCDC12, PLEKHH2, ENSA, SLC39A3, ARHGAP6, XRCC4, CASK, SUZ12, NOL9, CTSL, CTDSPL2, CSTPP1, CCM2, MACC1, DAAM1, TCF12, CARM1, ZFAND3, LRRC8B,
ICE2, RNF8, CLYBL, SNAP29, XPR1, STAT5B, VCL, SLC39A6, MIER1, RHEB, GNB1, PTPRA, MIB1, DGKH, EPC2, KDM5B, PSME4, TARS2, ASPH, CAVIN1, UBE3D, RHD, UFD1, PTCD3, RC3H2,
SIK3, GALNT5, SEPTIN9, ATG7, IPO9, SMPD4, ATP2C1, PHACTR4, VARS1, SPOPL, RAI1, RMND5B, NSUN4, VMP1, SLC25A2, WDR12, MECP2, CREB3L2, FAM168A, DIAPH1, LNX1, ATP2A2, POTEF, TAF3, EIF3I,
EVL, RAP1GDS1, SUPT3H, MICAL2, MBD5, PHC3, COA1, ABL1, HELZ, KNL1, PDE8A, CFAP161, TSC22D2, ANKIB1, SMURF1, TRAPPC10, UBR5, CDC14A, SECISBP2L, GFOD1, MORF4L2, H1-10, HIVEP1, NLK, ANO6,
UBE2O, TNPO3, CXXC5, ST6GAL1, BRAF, COA7, DUT, FAM193A, RHOA, DNM1L, SREBF2, MYLIP, ERGIC1, FAM171A1, MRTO4, SMG1, SKP1, UBE2J2, MCU, PEAK1, HNRNPU, CDCP1, TMEM184B, RAB11FIP1, COASY,
MKI67, SENP5, ABCC5, SRSF4, TMEM161B, JARID2, CHD8, COPG2, GDI2, TAOK1, SUSD1, CEP85, HAT1, HS2ST1, DFFA, SAMD4A, TUT4, POT1, RHOH, BMP2K, ATAD2, ZFR, DHDDS, BUB1, CTNNA1,
RABGAP1L, PSEN1, IGF2BP1, ANKRD36C, PSMA1, HELQ, UCK2, MEIS2, TAC4, MED15, UBE2L3, DPM1, NCAPD2, METTL16, S100PBP, SPG7, DPEP2, SND1, TMCC1, HSP90AA1, TASOR2, KRIT1, MYO3B, MAP4K4, MLEC,
PIGU, NIPBL, ADGRB3, IGF2BP2, GNGT1, THEM4, LDLR, RAB33B, BAZ1A, TBL1X, NUP35, AP2S1, MYB, NUP210, MRRF, CKAP5, TMC6, PPM1E, SCAMP2, RLF, LRP10, GXYLT1, CCAR1, RO60, CDKAL1,
MKLN1, TAF15, IPO7, FAM168B, CDC27, KRT19, RPRD2, GTF3C2, MXI1, GATAD2B, RBM33, STAT5A, HADHA, NR2C2, NAT10, AGO3, HIP1, SCFD2, ETF1, CHD4, SLC12A2, RPS6, AFF4, NFAT5, UBE2D2,
CALN1, ANKRD17, MAP4K3, NRF1, EPB41, ZCCHC8, YES1, SCN9A, PRUNE1, UBA2, LRPPRC, GAPVD1, ATP13A3, DHX8, IGF1R, DIP2B, BCOR, FAM241A, LCORL, TXLNA, FNDC3B, TOP3B, AREL1, SMC1A, DDHD1,
UBE2Z, WRN, FOXN2, TRNT1, NDUFAF6, NRIP1, CPEB1, TPX2, PRR14L, CSNK1A1, MAN1A1, LSG1, IMMT, HDAC1, MAP3K7, FAM117A, NR6A1, IGF2BP3, ESRRA, PPM1G, MAP2K2, SET, GTPBP4, SRPK2, LRP12,
TRAM1, MSL2, GPBP1L1, TTC28, GATD1, MTF2, KHDC4, ING3, NCOA7, MYO19, ZNF207, RPS3, OGDH, KANSL1, AFF1, MBNL1, STAMBP, HNRNPLL, HLCS, CEP152, PKM, CLIP2, TGOLN2, UBP1, TOR1AIP2,
MAN1A2, ECHDC1, CLIC4, AOPEP, ESYT2, NUP107, HBZ, CHKA, TNRC18, TMEM230, PIP5K1B, PRKCSH, PABPC1, DSTYK, SEMA4B, ZC3HC1, GSK3B, RFWD3, MMAB, PRR16, FRYL, CSE1L, ZBTB38, KMT2A, ACADM,
MFN1, SCARB1, KLHDC4, TNPO2, MYO9B, RIPOR3, STXBP5, ACSL4, RPTOR, MAPK1, LARS2, KCTD11, VRK1, TRIM4, NDC80, MARK3, XPO5, PDSS1, SLAIN2, PHF20, TRAPPC9, MASTL, TUBB, ALDH1A2, SLC25A3,
HNRNPC, GPC5, PTPRJ, KMT2C, SIPA1L1, GLUL, ABL2, PRKAR1B, SETD5, TRAPPC8, ADGRV1, STAU1, CWC27, CUL2, LMBR1, SSRP1, TPM3, SLC6A6, DLG1, HDAC8, TLK2, GABRE, FBXW7, SEMA3A, TGFBR3,
PICALM, FAM13B, SPIRE1, MAP3K5, PCM1, MAP3K14, REV3L, SORCS1, PRPSAP2, DCHS2, SMC4, FYCO1, SHPRH, VEZT, ESCO1, FARP2, MED12, MYSM1, PRPF40A, UBR4, PTPN7, KIF20B, CELF1, SLC30A7, EIF4EBP1
